Organism: Homo sapiens
Source: Harmonizome dataset LINCS L1000 CMAP Chemical Perturbation Consensus Signatures
Set type: small molecule perturbation
Association: gene-small molecule associations by differential expression of gene following small molecule perturbation
Measurement: gene expression by L1000 assay

Increased expression (7):
PLCL1, TSPAN4, PMPCB, MT2A, NR3C1, MGLL, EPHB2

Decreased expression (12):
SNAP25, TRAPPC3, CCDC86, PSMB2, ALDOC, CALCB, APBB2, CALCA, ZMAT4, PREB, OR7E14P, TUBG1

Gene set: ETP-46464
